Organism: Homo sapiens
Source: CM4AI KOLF21J CRISPRi Gene Perturbation Atlas, Harmonizome

Up-regulated genes (240):
AADACL3, ACOX3, ACP7, ACSM1, ADSS2, AKR1A1, ALB, AMER1, ANAPC16, ANKS4B, APOBEC3A, APOL6, ASPHD1, BHMT2, BRDT, BTBD2, BTNL2, BTNL3, C1orf21, CALM2, CARD9, CBLN3, CBX8, CCND3, CD200R1,
CD22, CD3E, CD82, CDC14B, CELF6, CEP70, CFAP206, CFAP47, CHCHD1, CIMIP2C, CLCF1, CLCNKA, CLDN16, CLEC11A, CLEC12A, CLEC20A, CMTM6, COG1, COL9A1, COX14, COX4I2, CPNE1, CPO, CRIP1, CUZD1,
DCT, DMRTB1, DNAJC5B, DPEP2, DPY30, DRD3, EBF3, EDDM3A, ELMOD1, ENPP6, ESR2, F11, FAM3C, FAM81B, FANCA, FASTK, FBXO25, FCN3, FGF20, FKBP10, FKBP1C, FKBP5, FKBP7, FLOT2, FMC1,
FOXD1, FOXN4, FPR1, GBP6, GBX1, GFAP, GLP2R, GMFG, GNGT2, GOLGA6L7, GPR22, GPR33, GRHL3, GSC2, GSTT4, GUCY1A1, HDAC2, HINT3, HMX2, HOATZ, HORMAD2, HRH1, HSPA8, HTR1D, IL17B,
INSYN1, IQCF1, IRF5, ITM2B, JADE3, KAZALD1, KCNA1, KCNE1, KCNIP3, KCTD2, KLK3, KLRF1, KRT16, KRTAP5-9, LCN12, LCT, LEMD2, LGI1, LHFPL7, LILRA4, LMX1B, LRRC46, LY6G5C, LYL1, LYNX1,
MAEL, MAGEA11, MAGED4, MAP3K19, MAPK1, MEIOSIN, MFSD6L, MMP25, MRTO4, MST1, MT1E, MT1M, MTA2, MYO1A, MYPN, NANOGNB, NBPF14, NCAN, NCKAP1L, NDUFB6, NET1, NEURL1B, NFIA, NLRC3, NOTO,
NOTUM, NR4A3, NSD3, NTRK2, NTSR2, NUDT9, NUP54, ODAPH, OPRL1, OR11G2, OR14J1, OR2A42, OR4D2, PCDH8, PCDHGA4, PCDHGB5, PDIA2, PGAP3, PLEKHG6, POPDC2, PP2D1, PRDM6, PRKCA, PRODH, PRRT4,
PSD2, PSMA1, PSMD2, PSORS1C1, QPCTL, QRFPR, RAB3IL1, RAB40B, RBBP8NL, RECQL, RFLNB, RIPK2, RNASE1, RNF167, RNF207, ROPN1B, RPRM, SCAI, SCFD2, SCGN, SERPINA10, SHC3, SHCBP1L, SIGLEC16, SIGLEC9,
SKOR2, SLC25A52, SLC32A1, SLC35G5, SLC6A4, SMC3, SNX31, SOAT2, SPAM1, SPATA18, SPATA25, SPEF1, SPNS2, SPP2, SUDS3, TBX20, TENT4A, TESK1, TEX52, TH, THEM5, TMCO1, TMEM26, TOB1, TRIM25,
TRPC5OS, TWIST1, VCX3B, VIT, VPREB3, WDR97, WEE2, WNT8B, ZBTB47, ZC3H11D, ZMYND12, ZNF454, ZNF648, ZNF705D, ZNF711

Silenced gene: YBX3
